Set: LJP006 SKBR3 3H-QL-XII-47-1.11
Species: Homo sapiens
Database: Enrichr library LINCS L1000 Chem Pert
Set type: genes differentially expressed after treatment with a drug or compound
Resource: https://clue.io/

Up-regulated or higher (95):
ADM APOLD1 ATF3 BAMBI CCL2 CCN1 CD40 CDKN1B CEBPD CITED2 CXCL9 CYP1A1 CYTH1 DUSP1 DUSP14 EDN1 EFEMP1 EXOSC4 F3 FOSB FOXG1 FOXO3 GADD45A GADD45B GCLC
GEM GLUL GTPBP4 H1-0 H1-2 H2AC6 H2BC12 H2BC12L H2BC6 H2BC7 H2BC9 HES1 ID1 ID2 ID3 IER3 IRS1 IRS2 JUN JUNB KLF4 KLF6 KMO KRT13 KRT15
KYNU LIMCH1 MAFB MAFF MAGEA3 MAGEA6 MAL MT1X MYC NCAM1 NET1 NFIL3 NFKBIA NPTX2 NRIP1 OSR2 PALLD PDK4 PER1 PER2 PITPNC1 PPP1R10 RAD23B RHOB RHOBTB3
RND1 RPP38 SIK1 SLC19A2 SOCS2 STC1 TACC2 TBC1D31 TCF7L2 TIPARP TMEM100 TNFAIP3 TSC22D3 UPF2 VEGFA WEE1 WNT5A ZFAND5 ZFP36 ZFP36L2

Down-regulated or lower (72):
ACTA2, AGTR1, ALCAM, ALOX5, ALOX5AP, ARPC1B, ASAH1, ATP6V0E1, BGN, C6orf62, CALM1, CANT1, CCNG1, CD164, CD47, CEACAM1, CFB, CFH, CHI3L1, CKLF, CLIC5, CLU, CXCL14, CYFIP2, CYTL1,
DHCR7, DUSP6, FABP5, FGFR1, FOLR1, G0S2, GNG7, HAPLN1, HAT1, HBB, HEXB, HINT1, HSP90AA1, HSPA1A, ITGBL1, JCHAIN, KRT23, LAPTM4B, LTB, MAB21L2, MAP1A, MATN2, MFAP5, MICAL2, MME,
NPY1R, NRIP3, PIP, PPIC, RELN, RPL37A, RPS11, SCD, SCGB2A2, SEL1L3, SEMA6A, SFN, SORL1, SPP1, SRPX, TCN1, THBS2, TNFSF10, TNS1, TSPAN3, UCHL1, UGCG
